Organism: Mus musculus
Source: Enrichr library Gene Perturbations from GEO
Set type: genes differentially expressed after knockdown, knockout, mutation or overexpression of the named gene
Resource: http://www.ncbi.nlm.nih.gov/geo/

Up-regulated or higher (271):
A930018P22Rik, Or52e15, H2al2a, Asb5, Wasf3, Cep192, Tmem121b, Dcaf8l, Vmn1r5, Nrip3, Hid1, Or8k22, Or1e35, Ect2, Or5an11, Serpinb6c, Adm, Nrep, Igkv12-38, Or5h18, Tctn3, Or9g20, Cyct, Pknox1, Cd36,
Mgll, Hectd1, Zfp39, Or2q1, Apoa4, Defb36, Slc38a12, Or5m13b, Prl4a1, Efcab3, Ngdn, Zfp202, Actl7b, Lcn2, Nxph4, Itpkc, Dll3, Phaf1, Eras, Cct7, S1pr3, Pwwp3a, Arhgdig, Xbp1, H1f9,
H2ac8, Fxyd3, Cracdl, Tas2r104, BC062109, Crybb3, Ctsc, Mrgprb5, Or5b12, Tbc1d23, Slc37a1, Erich6b, Kif16b, Mt1, Sh2d1a, Alox12b, Pbsn, St8sia2, Moxd1, Adh7, Khdc1a, Tectb, Or13a25, Cd38, Pramel6,
Epha6, Tnfrsf13b, Wee1, Myo7b, Gpr119, Or5b12b, Or5m5, Catsperg2, Serpina3b, Paip1, Serpine1, Capn5, Sprr2e, Ptpn20, Dph7, Or8b1, LOC674050, Frmpd1, Rgs16, Pspc1, Bcl6b, Olfr100, Map3k7cl, Slc7a6, Adgrl1,
Or8b57, Or9g4b, Or10d1, Tmem215, Krt4, AI413582, Bcl2l10, Lzts2, Or2a20, Ptger4, Pcdhb4, Stc1, Ppp1r7, Cd59a, Pnlip, BC052486, Fam81a, Or8d23, Depp1, Aurka, Ctrc, Chrna6, Or1e1f, Mt2, 1700020A23Rik,
Sgsm1, Gadd45b, Hpdl, Saa2, Gcsam, Acod1, Prtn3, Gad2, Adh6a, Spink1, Bckdk, Star, Or56a4, Cntnap5b, Cntrob, Adam5, Vmn1r206, Nhlh1, Dpp10, Cend1, Vnn3, Serpina3n, Retsat, Ccn3, G0s2,
Anxa10, Ttc7, Crygb, Iqcf5, Pgap4, Arl5c, Slc22a4, Gpc1, Pars2, Rtl6, Anxa9, Vnn1, Steap1, 4921524L21Rik, Klhl4, Pcdhga6, Tspan10, Zfp111, Myh3, Pappa, Nicn1, Gm4884, Zmat2, Pts, Alx1,
Slc22a7, Or7g30, Glp1r, Igkv3-5, Hbb-bh1, Ces2g, Cyp4a14, Vmn2r88, Sp8, Spmip11, Tbc1d21, Siah1a, BC107230, Taf6l, Rab30, Vmn1r64, Ctse, Or7h8, Apol6, Usp2, Slco1a6, Ctsr, Or5t17, Ifna13, Or13a26,
Nanp, Fmo9, Or6b1, Csn3, BC030307, Myh4, Cav1, Gxylt2, Prl3b1, Or5p54, Vmn1r178, Pcdhb16, Fshb, Actbl2, Naa40, Npy, Or9g3, Tbx4, Or4f60, Ccl2, Tnnt2, Sostdc1, Gna12, Islr2, Plch1,
Or5h17, She, Gpr146, Duox2, Hoxc8, Nr1i3, Ppp1r2-ps7, Mrgprb3, Smg9, RP23-157O10.7, Gdpd3, Cyp4a10, Hoxa4, Insm2, 4933405O20Rik, Hpca, Slc5a6, Scn9a, Cldn19, Dbp, Or4c58, Pstpip2, Slc1a6, Tmem132d, Pde6b,
Dkk4, Mfsd2a, Or8g26, Pclaf, Trip13, Esyt3, Slitrk1, Or2z2, Myl2, Skint7, Cidec, Or12e8, Trim71, Rcor2, Gcg, Tas2r114, Or4f56, Adgrv1, Spp1, Trim50, Acaa1b

Down-regulated or lower (329):
Ypel2, OLFR301, 4933430I17Rik, Aadacl2fm1, Clxn, Vmn2r10, Or6c74, Or4k2, Rxfp2, Vmn1r32, BC021614, Bsph2, Mug1, Zfp607b, Cyp2c38, Chka, Defb8, BC048502, Zdhhc7, Epyc, Rgs6, Slc9c1, Tbx18, Oog3, Cyp2d13,
Or6c66, Cps1, Mnx1, Terb1, Folh1, Slc7a15, Btaf1, Bcat2, Or7e174, Cst6, Zfp97, Crybb1, Gpr87, Or4c12, Vmn1r217, Edil3, Dpysl3, AU042651, Klra9, Abca8a, Serpina4-ps1, Ocrl, Muc19, Sycp3, Or2n1c,
H19, Med12l, Foxd3, BC017647, Pmch, Abca3, Zfp809, Vmn2r42, Rarg, Spaca1, Aco2, Pou3f1, Tnfrsf11b, Atp11c, 4930480E11Rik, Tecrl, Lmbrd2, Prl3d1, Cpeb2, Cd164, Rbp1, Chchd1, Ifi204, Or5k14, Zfp748,
Or2n1d, Mageb18, Htr1b, Klf10, RP23-395H4.4, Or8g28, Or1j18, Or5an6, Sox14, Nhlh2, Akr1c18, Dnajb7, Lca5l, Meiob, Or9m1b, Cd200r1l, Rpl9, Atp8b4, Or9e1, Slc6a5, Mall, Klk1b16, Nphp4, Etaa1, Sec61g,
Nlrp2, Ctss, Ceacam5, Hacd1, Inmt, Scg2, Chst7, Or51f1e, Defa5, Or51b6b, Zgrf1, Ccna1, Lpl, Rpl32, Ankrd10, Ugt2b1, Pebp1, Pgk2, Crispld1, Gdf6, Dzank1, Kcnv1, Tubb2a, Mesp1, Or4g16,
Mia2, Pah, Naip1, Epor, Eid1, Tmprss11f, Or5ac21, Sult1d1, Rpl35, Hamp2, Rps6ka6, F13b, Pramex1, Tcp11l1, Cdh9, Rag2, Depdc1b, Zfp563, Wfdc12, Prl8a1, Btn2a2, Skint9, Rock2, Gabrq, Dkk2,
Klrb1b, Lrtm1, Mrc1, Pbdc1, Serpinb7, MGL1, Hspd1, Tars1, Or5k3, Pla2g2c, Defb3, Zfp248, Phip, Prl3a1, Or7d10, Slfn8, Cenpn, 4930448F12Rik, Or6c216, Slc22a3, Sez6l, Nedd4, Pcdhb21, Cyp2c70, Vmn1r33,
Or5b124, Vmn1r232, Tnpo1, Il22, Rchy1, Ccl28, Dsc3, Tmsb4x, Igfbp1, Or8b55, Jarid2, HSP110, Prl7a2, Snx3, Dlc1, Bag3, B3galt2, 4931400O07Rik, Or4a68, Nyap1, Cxcl1, Or4c123, Or8b4, Slc19a2, Nefl,
Wdhd1, DYNLT1, Cfh, Tyr, Zfp664, BC050789, Tex24, Fam124a, Mug2, 1700001K19Rik, Tnfaip6, Veph1, OTTMUSG00000010671, Lpcat2b, Krtap4-2, Or6k8, Pcsk7, Rasgrp2, Cfap44, Vmn1r93, Raph1, Id3, Ambn, Cyp3a44, Defb39,
Or2at4, Or6d15, Cxcl9, Nlrp4b, Mc2r, Rpusd1, Or9i16, Oat, Thbs4, Vmn1r37, Jazf1, Rnf213, Magea13, Igkv13-87, Or2v2, Mrps16, Nepn, Slc1a7, Lrriq3, Samt4, Sult3a1, Capza2, Or4a74, Mael, Or4a69,
Atp2c1, Vmn1r203, Gadd45g, Cib3, Nuak2, Spin2d, Atg101, Cldn1, Pi15, Or5e1, Slc22a30, Or6b2, Bche, Paip2, Fam47c, Pard6b, Cetn1, Cyb5a, Pcdhb9, Galr1, Sim1, Or10g3, Crisp2, Dhx15, Rps14,
BC012278, Dct, Pimreg, Or11h7, Or2ag13, Gbp4, Gstm3, Or4c125, Tnfrsf18, C130023O10Rik, Or8b1c, Id2, Nup188, Mmp1b, Odad1, Or7d9, Zfp36l1, Klra8, Cyp3a13, Glo1, Fam110b, Diaph3, Corin, Nat8f5, Or4b12,
4932414N04Rik, Itgb1, Or4k42, Rgn, Dusp1, Ugt2b35, 1700037C18Rik, Clpx, Rpl22l1, Asns, Vmn1r174, Chia1, Vmn1r188, Depdc1a, Tex15, Atp5mk, Vmn1r210, BC050092, Slc16a4, H2-T13, Or8h9, Tff2, Kif18a, Mmp20, Rp1,
Slco6b1, Gimap7, Lin28b, Stpg1

Gene set: Met knockout mouse GSE8747 sample 2007
Study: GSE8747
